# CRCGN012_HEPG2_24H:N07

Organism: Homo sapiens
Source: Harmonizome dataset Carcinogenome Chemical Perturbation Carcinogenicity Signatures
Set type: small molecule perturbation
Association: gene-small molecule perturbation associations by differential expression of gene following small molecule perturbation
Measurement: gene expression by L1000 assay

n-nitrosopyrrolidine 41.6 um perturbation at 24 h in HEPG2 (Carcinogenome)

Increased expression (20):
AMDHD2 GSTZ1 ABCC5 LAGE3 UBQLN2 INPP4B MAPKAPK5 TESK1 CARMIL1 WDTC1 DYNLT3 GARRE1 GPER1 TIAM1 RAB21 ABHD6 PPARG NPDC1 VGLL4 ADGRE5

Decreased expression (25):
IARS2, ADI1, PCNA, FASTKD5, ST6GALNAC2, C2CD5, MAP4K4, EGF, MAP7, TARBP1, TCTN1, WASHC4, HEATR1, LOC124907782, ICAM3, CCNB2, HLA-DMA, SLC7A5, TSPAN4, LDHD, CLTB, GDF15, CD320, ITGB1BP1, SERPINB7
